Splicing-Dependent Rest Deafness Corti GSE111603 1
Mus musculus, Enrichr library RNAseq Automatic GEO Signatures Mouse

Study: GSE111603
Set type: genes differentially expressed between conditions of a GEO RNA-seq study

Up-regulated or higher (250):
Aifm2, Reep6, Hoxb13, Blvrb, Snupn, Mknk1, Stac2, Dnm2, Aldh4a1, Crispld2, Csdc2, Hagh, Cyp46a1, Pou4f1, Habp4, St6galnac3, Elapor1, Chst12, CYHR1, Cldn10, Stat2, H3f3b, Pnma2, Dad1, Lonp2,
Ckmt1, Tubg1, Eef1d, Nrip3, Hk1, Ptpn13, Pttg1, Aldh1b1, Lrp11, Rab3d, Aplp2, Tmem231, Gstt1, Rbm28, 1500009L16Rik, Eaf2, Tmem108, Map2, Fstl3, Bid, Chp1, Atp6v1a, Utp4, Atg12, Mt1,
Tex2, Slc29a4, Cisd3, Rwdd2a, Rhof, Cbs, Ccdc92, Gcat, Tom1l2, Cyp39a1, Sult4a1, Gabarapl2, Ttll1, Micu1, Kifc2, Por, Nfe2l3, Retreg3, Slc68a1, Tgoln1, Gstk1, Saraf, Mycbp, Pigf, Tceal5,
Tubb2b, Rasa4, Gng7, Erich2, Syce2, Isca1, Pdlim5, Snap47, Sir2l1, Cox5a, Gchfr, Csrp2, Nprl2, H1f0, Sirt7, Nptn, Mlf1, Tradd, Tec, Tesc, Nmrk1, Elmo2, Dbpht2, Adora1, Nkiras1,
Chchd7, Bmp8a, Htatip2, Elovl5, Reep2, Slc30a3, Klf14, Slc35e2, Myl12b, Bzw2, Adissp, Clybl, Ripk3, Gca, Uchl1, Pdxk, Gpc2, Mlxipl, Nrbf2, Stom, Kif3a, Ttc1, Dkkl1, Cfap90, Vdr,
Bex4, Inpp4a, Nmnat2, Kpna3, Rab11fip1, Ola1, Cyb5rl, Cnnm4, Camkv, Fam81a, Nup62cl, Rpp40, Extl1, Tpd52l1, Nomo1, Dnajc12, Ostm1, Insl6, 1700003E16Rik, Mrpl49, Mad2l2, Adk, Ormdl2, Ctr9, Txnip,
Pgpep1, Got1l1, H1f2, Tcf19, Abhd3, Abat, Celf5, Dap3, Cystm1, Ptges, Grpel1, Mapt, Otulinl, Snx31, Pmm1, Cfap45, Cyp2u1, Ncan, 1810055G02Rik, Ethe1, Kcnab2, AI413582, Hadh, Abhd6, Lhx6,
Uchl3, Shq1, Mpp7, Atp2b4, Ablim2, Svip, Hspa2, Pbx4, Tango2, Srd5a1, Napepld, Raly, Reep1, Ap3m2, Rita1, Rnf181, Ntmt1, Suox, Saxo6, Rps10, Gstt3, Rpa1, Rab26, Ucp2, Lcmt1,
Tmem50b, Snap25, Thrsp, Atp6v0b, Tpmt, Fsd1, Efna2, Pdlim4, Rab37, Sgtb, Acd, Zcchc17, Syngr3, Rtf1, Spata20, Smyd3, Ddt, Tspan13, Slc8b1, Zcchc12, Prdx1, Acy1, Ndrg3, Idh3a, Mapk8ip2,
Paqr5, Map7d2, Ro60, Ncam1, Hadhb, Gas6, Map1lc3b, Tpd52, Flvcr2, Adra2b, Hsdl2, Efna3, Gtf2e2, Susd3, Sowahc, Max, Mknk2, Clp1, Taok3, Mfsd12, Pcp4l1, Sord, Lrrc20, Ppil6, Tmem59l

Down-regulated or lower (250):
2410002F23Rik, Acot2, Adamts2, AI593442, Aip, Akt2, Anp32b, Anp32e, Arfgap2, Arhgap24, Arid1a, Aspn, Atf4, Atp1a2, Banf1, BC024978, Bcl7b, Bmp5, Borcs7, Brd9, C1d, C3ar1, Ca14, Ca3, Calml4,
Capn2, Cc2d2a, Ccdc12, Ccn4, Ccnd1, Ccnj, Cd276, Cd53, Cdh11, Cep41, Cetn3, Cflar, Chad, Chd3, Chmp3, Chrac1, Clic1, Clmp, Cmtm3, Cnpy4, Col11a2, Col14a1, Col3a1, Col5a2, Col8a1,
Coq7, Cplx2, Cpxm1, Cr1l, Crebbp, Crispld1, Cryab, Crym, Csad, Csde1, Ctsk, Cybb, Cyp1b1, Dclre1a, Ddr2, Dio2, Dnajb12, Dnmt3a, Dph3, Dpysl3, Dusp3, Ednra, Efemp1, Eif4a1, Eif4g2,
Eif5, Emcn, Emp3, Emx2, Exosc10, Fam3a, Fap, Fbn2, Fcer1g, Fis1, Fli1, Gatad1, Gjb6, Gm10193, GM9747, Golt1b, Gprc5c, Gpx7, Gramd1b, Gstz1, Hbp1, Hdlbp, Hemk2, Herpud1, Hhat,
Hmgb1, Hmgb3, Hmgn2, Hnrnpk, Hnrnpul1, Hsd3b7, Ifitm3, Igfbp5, Ilf3, Ing3, Ing4, Ing5, Inhba, Irak1, Irs1, Islr, Larp7, Limch1, Lpar1, Lrrc41, Lrrc75b, Lrrn3, Lsp1, Ltbp1, Ltbr,
Lxn, Lyz2, Macroh2a2, Maged1, Maged2, Mal, Maml2, Manf, Marcks, Mbd3, Mcm3, Mettl22, Mmp14, Morf4l1, Mpdu1, Mpzl2, Mrpl48, Mrpl53, Msi1, Mtmr2, Nmi, Naalad2, Nav2, Nbn, Nfia,
Nfib, Myc, Nr2f1, Nradd, Nrp1, Nsg1, Ntn4, Nucks1, Nupr1, Ogn, Opa3, Otor, Parva, Pcbp1, Pck2, Pcolce, Peg12, Plin2, Plod3, Plpp5, Pmepa1, Pmf1, Poglut3, Polr2m, Pon2,
Pou3f4, Ppp1ca, Ppp2r5c, Pros1, Prss23, Psmb10, Ptpn9, Ptrhd1, Pmp22, Rab11b, Rbm3, Rbms3, Rbp1, Rcbtb2, Rhbdf1, Rin2, Rprm, Rtkn, Ruvbl1, S1pr3, Scfd1, Sema3c, Sephs1, Serpinh1, Sertad4,
Set, Sfxn5, Skida1, Slc44a3, Slitrk2, Smim3, Snrpa, Sorbs3, Spats2l, Spry2, Srpx, Stat6, Syncrip, Tceal8, Tdrd3, Tgfb1i1, Tgfb3, Tm4sf1, Tmed1, Tmem204, Tmem214, Tmem254, Tmem265, Tmem80, Tmem98,
Tmprss3, Tpm4, Trabd2b, Tril, Trim65, Txnl4b, Ube2e3, Ubl4a, Ubxn8, Ufc1, Vamp8, Vcf2, Vldlr, Vps36, Wdr13, Wnt5a, Zbtb1, Zbtb20, Zbtb38, Zfhx3, Zfp423, Zfp637, Zfp873, Zfx, Zhx2
